Organism: Homo sapiens
Source: Enrichr library LINCS L1000 Chem Pert Consensus Sigs
Set type: genes differentially expressed after treatment with a drug or compound
Resource: https://maayanlab.cloud/sigcom-lincs/#/Download

Up-regulated or higher (245):
ABCF3, ABCG2, ABHD3, ACAD8, ACOT7, ACSF2, ACSL3, ADAM9, ADCY9, AK2, AKAP12, AKR1B1, ALDOB, ANXA2, APLP2, APOD, AREG, ARFIP2, ARHGAP29, ARHGEF18, ASPH, ATP1A1, ATP6V1D, AZGP1, BACH2,
BBX, BIRC3, BLVRA, BLVRB, BSG, BZW2, C3, CALCOCO2, CALR, CAST, CAV1, CAV2, CCK, CCND3, CCNG2, CDCP1, CDKN1C, CFD, CFH, CHCHD7, CHGB, CHMP5, CILP, CITED1, CLU,
COBL, COG5, COPE, CPD, CPVL, CREG1, CSGALNACT1, CXADR, CYB5R1, DCXR, DDX10, DGKD, DHRS11, DHRS2, DLD, DNAJA3, DNAJB1, DNAJC6, DOCK9, DUOX2, DUSP5, EDN3, ELK3, ENPP1, EPB41L2,
F2RL1, FABP1, FABP4, FADS3, FAM107A, FCGBP, FUCA1, G6PD, GATM, GCDH, GLA, GLRX, GMDS, GNA11, GOLGA7, GPD1L, GPN3, GPRC5A, GPX3, HADHB, HBB, HERC5, HHEX, HMG20B, HOMER1,
HPCAL1, HPRT1, IER2, IER3, IFI44L, IFT57, IL11, IL6, ITGA3, ITM2A, JUNB, KIAA0040, KRT15, KRT17, KRT18, KRT7, KRT81, L1CAM, LGALS1, LGALS3, LPIN1, LRRN3, MAGEA3, MAGEB2, MAN1C1,
MAPKAPK2, MDH1, MFSD12, MICA, MICB, MPZL1, MT1E, MT1F, MT1G, MT1H, MT1HL1, MT1X, MT2A, MTUS1, MYBL1, MYBPC1, MYCBP, NLRP2, NOSIP, NQO2, NR2F1, NR3C2, NT5E, OAT, OLFM1,
OLFM4, OSTM1, PAK1IP1, PCDH9, PCMT1, PDE4B, PDE6D, PDGFRL, PDP1, PDPK1, PEG3, PER3, PIK3CD, PIP, PLA2G15, PLA2G2A, PLAT, PLAU, PMP22, PNMA8A, PNP, POLG2, POLR1D, POLR2J, POLR2L,
POP5, PRDX1, PRPF4, PTGDS, PTGER4, PTN, RAB11FIP1, RAD9A, RARRES1, RCAN1, REG3A, RFC5, ROGDI, RPA1, RPS6KA1, RUVBL2, SAR1B, SCGB2A2, SCPEP1, SERPINB9, SERPINE1, SERPINI1, SFRP1, SGCE, SH3GLB2,
SHC1, SKP1, SLC17A7, SLC25A4, SLC26A3, SLC2A5, SLC46A3, SNAP23, SNCA, SPINK2, SPTAN1, SPTBN1, SRPX, SSR3, SSX1, ST3GAL5, STX1A, SVIL, TACSTD2, TATDN2, TAX1BP1, TBC1D4, TBX3, TEX2, TFPI,
TIMP4, TIPARP, TKTL1, TM4SF1, TMCO1, TMEM259, TNC, TOR1B, TPD52, TRAPPC3, TRAPPC4, TSPAN13, TSPAN4, TUBA4A, TUBB2A, UCHL3, VAMP7, VCL, VNN1, WWC1

Down-regulated or lower (249):
ABCC1, ABCC4, ACKR3, ADAM28, ADNP, AEBP1, AKR1C1, AKR1C2, ALCAM, ALDH3A1, ALDH5A1, ALG13, AMACR, ANP32B, ANXA4, APOL1, APOLD1, ARHGEF2, ARPC3, ASCL1, ATF5, ATP9A, AUTS2, BAZ1A, BAZ2B,
BCLAF1, BEX1, BGN, BIRC5, C2CD5, CA12, CALB1, CCNA2, CCNB2, CD200, CD69, CDK2AP1, CDK5R1, CDKN1B, CEACAM6, CHD1L, CIAPIN1, CIT, CLEC7A, CLIC4, COL1A2, COXFA4L2, CPT1A, CREBBP, CTCF,
CTNND1, CTPS2, CUX2, CYTIP, DAPK1, DCLK1, DKK1, DPP3, DPYSL3, DUSP3, DUSP4, ECPAS, EGFL6, ELOVL6, ERBB2, ESRP1, FADS2, FBN2, FCN1, FMOD, FOXD1, FOXM1, FTH1, FZD5, GABPB1,
GAS2, GLUL, GPX2, GSAP, GSE1, GSTO1, GSTP1, GUCY1A1, GUCY1B1, GZMB, HAS2, HDGF, HDGFL3, HGSNAT, HMGB2, HMGB3, HMGCS2, HMGN3, HMOX1, HNRNPH3, HOXB2, HOXB6, ID4, IDH2, IDO1,
INAVA, INHBA, IRAK1, ITGAE, ITGB5, ITGBL1, KAT6B, KEAP1, KLF10, KLF6, KRT13, KRT6A, LAMP3, LANCL2, LAT2, LBP, LMNB1, MAGED1, MAP7, MAPK1IP1L, MCM5, MCTP1, MDK, MECOM, MEIS1,
MFAP2, MICALL1, MLLT11, MOXD1, MSLN, MTHFD2, MYCN, NBN, NCOA2, NCOR2, NETO2, NFKBIA, NIT2, NME4, NOTCH3, NREP, NSMAF, NTS, NUP62, OBSL1, OGFOD3, PATZ1, PCBD1, PERP, PGC,
PHGDH, PIR, PKP1, PLCB4, PLK1, PLXND1, PMF1, PPBP, PPP4R1, PRC1, PRDX4, PRR16, PRR7, PRSS23, PSG5, PSMD7, PTGIS, PTPN12, QPRT, RAD23B, RALGDS, RBM34, RBMX, RBP1, RCBTB2,
RCN1, REPIN1, RREB1, S100A12, S100A8, S100P, SALL1, SAMSN1, SCAF8, SCD, SCO2, SEL1L3, SELENOW, SENP6, SERPINA1, SERPING1, SETBP1, SFTPA2, SH3TC1, SIAH2, SINHCAF, SLAMF7, SLC15A3, SLC39A8, SLC7A11,
SLCO4C1, SMARCA4, SMC1A, SORBS3, SOX17, SP3, SPAG7, SPATA20, SPINK1, SPON1, SPON2, SPRR1A, SPRR3, SQLE, ST6GAL1, STAT6, SULF1, SUMO3, TBL1X, TCERG1, THBS1, TLK1, TMEM97, TP53, TP53I3,
TPGS2, TSC22D3, TYMS, UBE2C, UBE2E1, UCHL1, UFC1, USP7, VCAN, VGLL4, VOPP1, VWF, WEE1, YWHAH, ZBED1, ZBTB10, ZFAND5, ZFP64, ZIC1, ZMYM2, ZNF140, ZNF33B, ZNF532, ZSCAN31

Gene set: Fluoro-SAHA
